# GPR4 knockdown 96h HEPG2

Organism: Homo sapiens
Source: Enrichr library L1000 Kinase and GPCR Perturbations
Set type: genes differentially expressed after knockdown, knockout, mutation or overexpression of the named gene
Resource: https://clue.io/

Up-regulated or higher (300):
NOS1, FLJ20712, DGKB, KCNK15, GAPDHS, ATF7IP, ATP4A, GFRA2, TUSC2, ARR3, PEA15, TNFSF18, CAPN7, H1-6, EFCAB11, RBBP9, TOX4, GHR, UNC5C, GPD2, HOXA6, RPL17, SUSD5, MTNR1B, LOC100507164,
MN1, RBMS2, HPS6, PRICKLE3, TTC4, ZWILCH, NPY6RP, CDC42, PRMT8, ELOVL5, HTR1B, CETN1, F3, RAPGEF2, MAZ, HRC, IFT54, ZNF839, DMAC2L, LRRC37A4P, PMS2P4, FTL, RPH3A, NAA40, ATP2B3,
AFF3, FGF6, CEP112, NXPH4, RPUSD2, SHBG, PA2G4, RHO, TNFRSF10D, ARHGEF15, ANKRD26, MNAT1, FAF2, NEK11, COPB2, PLAAT2, AFDN, CAMKK2, BCAP29, KCNS1, TMEM184C, HSD17B6, BCL2L10, GGPS1, WEE1,
BAG3, NEUROD6, QSER1, PHC3, CSE1L, KCNA6, SLC26A1, CTTN, BCL2, CSRP2, SLC1A3, THRAP3, GPATCH2, APEH, TMEM156, AP5S1, FUT8, CNNM2, ASMTL-AS1, LPAR4, TMEM135, PAIP1, SELL, DNALI1, TTC9,
TNFRSF9, TASL, FKBP1A, PKN2, SPN, NR1I3, LOC100288594, TRIM5, PDPR, CYP2D6, TAAR3P, CES1P1, HERC4, NCKIPSD, ABHD6, LAMB2, OR7C2, ARL15, TMEM267, GMFB, LAS1L, ZNF287, MASP2, RAD52, AGPAT4,
ARPP19, XAB2, UBE2B, HIF1AN, USP24, NYX, SLC6A11, TAF6, EPM2A, PRKAA1, NUMB, HOXA3, LARP4B, GFPT1, FKBP3, DHCR7, ESPN, TRIP6, KIR3DX1, LOC100131510, TADA3, STX18, CLEC4A, ANXA2P1, PTCH2,
CLEC16A, SUPT16H, ABCA5, BNIP2, CADM4, AMPD3, SP1, LCMT2, ZGPAT, BET1, EIF2S1, PHAF1, DESI1, CDK3, SPTB, MINDY2, PPP2R5D, WNT8B, SH2D3C, OR52A1, FABP7, CRYGD, EDC3, WDR62, GSTCD,
KRT4, TBX6, SRGAP3, RNF8, GFRA3, IL6R, CDK16, BMP6, ABCC8, DLX6, ATF7, RGS10, DNAH7, RBM17, KIAA0319, TVP23B, CPEB3, GGCX, SPEF1, RGS9, AK1, ASH1L, SLC6A7, ULBP1, SCYL2,
LILRB4, FARP2, CAPN2, RSF1, APOC2, LDHA, RRP12, ADAM20, WDR41, HHIPL2, BET1L, IMPG2, CMKLR1, HSD3B2, ZWINT, PPARD, NDUFAB1, GRM3, GALR1, BLTP1, PSAP, MCRS1, TP63, POLL, TBXA2R,
LPAR1, THAP3, SRD5A3, SRF, LANCL1, PCNP, NDUFS4, RORA, ITCH, CFAP410, KRT83, TBX10, FZD3, DNTTIP2, PTPN21, PSMD5, SIRT5, PRB4, PRPF18, DAG1, L2HGDH, PPP1R14B, HNRNPC, RAB28, NUP133,
CDADC1, HEXA, FOXI1, TH, MGMT, FZD4, LCN1, RBP3, RSPH6A, APAF1, RPL23AP53, IKZF4, KCNG1, HLCS, RNGTT, SIDT1, DRICH1, ZDHHC11, PUF60, MOCS2, ADGRF1, CCIN, ASB8, HRK, TPGS2,
TCTN2, VAMP5, NRF1, BBS7, CCT8L2, GALR2, CROCC, PAMR1, FAM204A, BANK1, FKBP8, NUP155, CIB2, CA11, CCDC93, API5, DDX47, OR1D2, LRP2BP, NPM1, POLR2B, DCAF13, POLD2, PRKAG2, COQ6

Down-regulated or lower (300):
ACD, ACVR1B, ADAM5, ADAMTS20, ADCY10, ADGB, ADRA1A, ADRA1B, AFAP1, AGBL3, AHDC1, ALS2CL, ANKRD36BP2, ANXA13, ANXA7, ARAP3, ASB13, ASIC3, ASIC4, ASL, ATAD2B, ATG4B, ATP13A2, ATP1A3, ATP1B1,
ATP1B3, ATP6V0B, BFAR, BPHL, C1orf216, C2CD5, C2orf68, C6orf47, CARD10, CCDC144A, CCND3, CCNL1, CCR2, CD14, CD209, CD27, CDH20, CDY1, CFAP43, CHRM5, CIAPIN1, CLCA3P, CLN3, CLTB, CLTC,
COX11, CRBN, CT62, CUX1, CXXC1, DELE1, DENND4C, DGCR2, DIAPH3, DLEU1, DNASE1L1, DNPEP, DOK3, DPM2, DRD3, E2F1, E2F8, ECE2, EDA, EIF4EBP2, EML3, ENG, ENTPD2, ENTR1, EPCAM,
ERCC5, ERVMER34-1, EXOC7, FAM171A1, FAM182A, FAM89B, FAM8A1, FBXO42, FGF16, FHL5, FN1, FRS3, FUT9, GABRA6, GALNS, GATA2, GCKR, GCNT2, GFM1, GK2, GLRA3, GMPPA, GNRH1, GOSR1, GPR173,
GRK2, HCN2, HECW1, HIC1, HIF1A, HNF1A, HNF1B, HNRNPA3P1, HOXC5, HROB, HSD17B4, HSPG2, HTR6, IARS2, IFNA5, IFNA8, IGHG1, IGLL1, IL5RA, INSL6, INTS15, IQSEC1, IRAK1, IST1, ITGB5,
ITSN2, JRK, KALRN, KANK1, KCND1, KCND3, KIAA0408, KIF5C, KRAS, KRTAP9-9, LILRB5, LINC00837, LOC1720, LRRC75B, LRRN2, LRRTM4, LTN1, MAGEB3, MAGEB4, MAPK11, MAPKAPK5-AS1, MED14, MGC13053, MIIP, MRC2,
MRM1, MRM2, MTSS1, MYB, MYCNOS, MYL4, MYO5C, MYOD1, NAGLU, NALF1, NALF2, NHEJ1, NLGN4X, NOP2, NOX3, NPBWR2, NRG2, OR1A1, OR2F2, OR7E87P, OSBPL10, P3H1, PABPC3, PACS2, PAPOLB,
PCDHB17P, PCDHB8, PCDHGA1, PCDHGB5, PDE1A, PGM5, PHF2, PHLDB1, PIERCE1, PIK3R2, PIN4, PKD2L2, PLCL2, PLD2, PLIN2, PLXNA2, PLXNB3, PNLIPRP2, POLR1G, PROS1, PRRC2A, PRSS50, PSEN2, PSMC5, PTPRJ,
PTPRR, PTTG2, PYHIN1, RAB15, RABEP2, RABIF, RAG2, RALGAPA1, RANBP10, RAPSN, RECQL5, RERE, RETREG3, RFPL1, RGS17, RNASEH2B, RNF41, RNFT1, ROS1, RPL10L, RPL7A, RPLP0, RPS18, RPS23, RPS2P45,
RRBP1, RTEL1, SAA3P, SARAF, SCGN, SEPTIN4, SEPTIN7, SHH, SIRT4, SLC19A2, SLC22A3, SLC22A8, SLC25A42, SLC34A1, SLC37A4, SLC38A4, SLC3A1, SLC4A10, SLC5A2, SNAPC4, SOCS1, SPAM1, SPHK2, SPRED2, SRSF8,
STAT3, STMN3, TAOK2, TBL1Y, TBX3, TCEAL1, TEX12, TGFBRAP1, THTPA, TJP2, TLE5, TMEM50A, TNNI3K, TPCN1, TPO, TRAPPC3, TRIB1, TRIM26, TRIM3, TRIM37, TRIM52, TRPC5, TSC22D2, TSFM, TSSK1B,
TUBA1C, TUG1, UBA7, UNC119B, UPF3B, USP53, UTP18, VDR, VPS54, WDR26, ZBTB5, ZDHHC8BP, ZFHX2, ZFP36L2, ZMPSTE24, ZNF142, ZNF219, ZNF234, ZNF250, ZNF355P, ZNF358, ZNF674, ZNF682, ZNF80, ZNF821
